Organism: Homo sapiens
Source: Harmonizome dataset NIBR DRUG-seq U2OS MoA Box Gene Expression Profiles
Set type: drug perturbation
Association: gene-drug perturbation associations by differential expression of gene following drug perturbation
Measurement: gene expression by RNA-seq

Increased expression (1):
MYL6

Gene list: BE-49-AQ65_10uM
Dose=10uM, Cgp-37849, NMDA Antagonists;Glutamate Ionotropic Antagonists targeting GRIN1, GRIN2A, GRIN2B, GRIN2C, GRIN2D (Novartis, 5950212)
Link: https://pubchem.ncbi.nlm.nih.gov/compound/5950212
